Organism: Homo sapiens
Source: Enrichr library LINCS L1000 Chem Pert
Set type: genes differentially expressed after treatment with a drug or compound
Resource: https://clue.io/

Up-regulated or higher (86):
RPA1 STXBP2 EPOR PRKAG2 TBC1D1 CYP2W1 EDNRA IL12A ZNF813 PRX SYK C2CD5 CREB1 CDHR1 IGHMBP2 ARIH1 DDR2 DEFB1 SH3BP5 DYNC2LI1 TAF6 AIF1 CYP3A43 CSN1S1 IKBKB
PPP1CC F7 SNCA GZMA UBQLN2 GAL3ST1 ATXN10 COL8A2 DMWD CHRNG NPEPL1 ABCF2 GREM2 JUN NUSAP1 NPC1 CEP72 REEP4 ADCY2 TRIM13 ARHGAP28 THAP11 TCERG1 ARID5A CLDN15
EPHA3 NPHP4 IFNGR1 CORO1A CD244 TATDN2 C11orf71 DRD2 ASRGL1 SLC5A6 RAP1GAP C11ORF48 APOE FBXL12 GPC5 FOXRED2 ADH5 GRID2 CYLD NOP14-AS1 SKIC2 RREB1 FSD1 MNAT1 CEP76
SOX11 HDAC6 APBA1 C5 CYP51A1 CNPPD1 C1orf35 CPN2 PRCP OR2B2 ERAP1

Down-regulated or lower (75):
ABHD2, ABHD6, ACTB, ADAMTS7, ADCK2, ADGRB1, ADGRE3, AGGF1, AHNAK, AJAP1, AKR1C1, ALDH9A1, ALDOA, AMPD2, AP1S1, APPBP2, ATF4, ATG3, ATP6V0E2, ATP6V1E1, ATXN7L1, BABAM2, BAHD1, BCAP29, BCAT1,
BIN3, BLNK, BLOC1S1, CADM4, CALU, CAPN1, CCHCR1, CCNL2, CD47, CDC16, CENPC, CES3, CIB2, CLEC1B, CNOT4, DCAF16, DHRS2, DNAJC1, EDNRA, EDNRB, EED, EFCAB11, EGFR, EIF1AX, EML3,
EPAS1, GLRX, GPRASP3, GRM1, GUCY1A2, HESX1, HOOK2, LAMA3, MRPL24, NTRK2, OR10J1, PRB1, PSMC6, RMC1, SNAP25, TFDP1, TIAM1, TOR1A, ZDHHC6, ZNF232, ZNF783, ZNF79, ZNF862, ZNHIT2, ZNHIT6

Gene list: CPC006 A549 24H-BRD-A24054354-10.0
